Gene list: GSE150669 0 V 1 ROXADUSTAT MOUSE
Species: Mus musculus
Database: Enrichr library RummaGEO DrugPerturbations 2025
Study: GSE150669
Set type: genes differentially expressed after treatment with a drug or compound
Resource: https://rummageo.com/

Up-regulated or higher (1280):
Dcdc2a, Rnf145, Tle5, Shroom2, Srxn1, Cyp4b1, Inpp5k, Ero1a, Amt, Ypel2, Oplah, Bbs1, Spint2, Cdk5rap3, Vipas39, P4hb, Alkbh5, Pltp, Taldo1, Mtor, Lmf1, Txnrd3, Galnt11, Usp22, Myo5b,
Emilin2, Shb, Kbtbd11, Cnksr3, Adamts9, Folr1, Arvcf, Pak3, Ezr, Ndrg1, Acer3, Tmem35a, Vstm5, P4ha1, Dusp10, AU040320, Hspb7, Tfdp2, Wipi2, Pals1, Ntn4, Gpt2, Polr3g, Rasl12, Glb1l,
Arhgap24, Cd24a, Lhx9, Ptprk, Atf6, Dusp14, Znhit1, Dcaf5, Ptchd1, Medag, Wwc1, Dcdc2b, Ttll7, Vars2, Tmem252, Ak4, Snph, Hook1, Igfbp3, Nudt13, Rab3ip, Hoxb8, Pkhd1, Pyroxd2, Kcnj16,
Mavs, Narf, Baz2b, Zswim5, Zfyve27, Vhl, Rdh10, Cldn1, Rbl2, Stxbp2, Mturn, Cipc, Shroom4, Cpt2, Thnsl2, Wdr72, Hoxb7, Cul9, Eaf1, Pkm, Chic1, Prkci, Wnt7a, Pea15a, Fam174b,
Eps8l2, Kyat1, Lamc2, Rusc1, Fosl2, Tfcp2, Sp8, Ttll1, Ipmk, Ss18l1, Tbck, Sdr39u1, Adm, Piga, Dglucy, Tmem176a, Prkaa2, ZNF660, Parm1, Agap1, Dnhd1, Snap47, Kdm5b, Hlcs, Pkig,
Pgpep1, Pgp, Sema3c, Zbtb8b, Plcd4, Ube2g1, Ralgapa2, Zmat2, Bcl6, Ginm1, Arrdc3, Ly6e, Ikbkg, Wdr6, Gjb4, Nmnat3, Acox3, Hnf4a, Slc16a3, Usp20, Bend5, Slc48a1, Mboat2, Ccdc9b, Vps26b, Rgp1,
Erbb3, Sigmar1, Pfkl, Blvrb, Pm20d1, Sash1, Zkscan5, Gopc, Edn1, Ptpn3, Gbe1, Pgd, Cryab, Klhdc7a, Misp, Serpine1, Fam120c, Mdk, Ptger4, Dedd2, Tbc1d4, Cpn1, Stard10, Gpr146, Col4a6,
Txnrd1, Mtcl3, Sap30bp, Sltm, Ush1c, Bcam, Gldc, Aldh9a1, Icam1, Gprasp3, Rnd1, Ypel3, Ngf, Fmn1, Uvssa, Ccdc178, Slc22a5, Nkain4, Ugt8a, Ppp1r15a, Ghrl, Patj, Pde5a, Ier3, Lama4,
Ccdc141, Adgrl4, Whamm, Vegfa, Prelid2, Fhit, Sytl2, Ptprj, Ppl, ZNF35, Trpm6, Fbf1, Thnsl1, Tlr5, Zbtb4, Rlf, Casp6, Atp1b1, Rabep2, Sema6b, Kif16b, Hebp2, SLC35E2B, Frmd4b, Cxadr,
Adck2, Trpv4, Sult4a1, Zfand1, Tmbim6, Pax8, Cep85, Cant1, Btd, Lgr4, Fbxo21, Pdcd4, LOC728743, Hmox1, Fancg, Tjp2, Slc41a1, Ca12, Jmjd6, Pdk4, Susd6, Ackr3, Wbp1, Nubpl, Higd1a,
Nudt18, Lrrc9, Flywch1, Clmn, Arhgap26, Amz1, Mgmt, Itm2a, Slc6a6, Sall1, Nampt, Ank3, Hmgb3, Nadk2, Tmed4, Dync2li1, Spata7, LTO1, Nek4, Srd5a1, Zdhhc15, Mthfd1l, Serping1, Zfp654, Hsd11b1,
Nmrk1, Ptpn13, Ehf, Homez, Tmub1, Tmem94, Tpd52, Cbr1, Slc6a18, Pgam1, Arl6, Fbxo38, Rtl5, Sephs2, Lypd6b, Map3k1, Acaa1a, Polk, Cacna1g, Ptgr1, Tspan33, Srpk2, Syne2, Klf4, Rbm47,
Elfn1, Dapk1, Aldh6a1, Nxph4, Sesn2, Fads6, Prr15, Gpr137b, Abhd18, Rtl6, Cdh3, Hoga1, Fgd3, Sema3b, Plcb1, Plekha7, Cp, Ephb6, Prpf40b, Oma1, Cd34, Rpgrip1l, Slc7a11, Dcxr, Sema5a,
Prkdc, Ppp1r3b, Slco2a1, Cbr3, Rorc, Msra, Tgfbr2, Pgam2, Cd81, Aif1l, Ppp1r3g, Ajuba, Epn3, Bcl2l1, Gsn, Cdc42ep2, Apeh, Slc2a1, Cldn3, Gclc, Cltb, Smim3, Zfp365, Rab6b, Pttg1ip,
Alpl, Mbd1, Itpk1, Sack1g, Fbxw9, Il17rb, Arg2, Twsg1, ADH1C, Edem2, Pard6b, Slc40a1, Hsd11b2, Fmo4, Brd2, Zscan21, Hdhd2, Ptpdc1, Pdgfd, Msi2, Tap1, Ankrd46, Lrp5, Dnai4, Marf1,
Hprt1, Cnot7, Afap1l2, Agpat5, Col4a5, Bbs4, Chrd, Dhdh, Smarca2, Fgf11, Sh3bgrl2, Susd1, Tnfsf9, Rnf208, Klhdc10, Arfgef3, Dusp8, Map9, Mul1, Kcnk5, Sowahb, Cdkn1a, Esrp2, Fam162a, Tmem45a,
Mex3a, Arhgef4, Hpse, Antkmt, Scel, Nkx2-3, Unc13b, Clybl, Mycbpap, Syt14, Prrg4, Tut1, Npnt, Grb7, Rab11fip5, Tchp, Higd2a, Rev1, Bace2, Sbk1, Oga, Ppp1r9a, Trappc12, Megf6, Lif,
Nfkbiz, 4833439L19Rik, Btg1, Serpina6, Nrxn2, Egln1, Elovl7, Mib2, Pxn, Vldlr, Katnip, Gpr15lg, Sema4d, Mtss1, Afdn, Fcsk, Mip, Trappc6a, Samd12, Carhsp1, Slc67a2, Glul, Snx15, Pdzk1ip1, Dcaf8,
Acss2, Egln3, Zfp219, Abcc2, Plxna3, Zscan18, Camk2b, Cdh2, Lrba, Zscan2, Spry1, Pgbd1, Pafah1b3, Col12a1, Trps1, Cftr, Krt7, Cdh16, Fmo2, Paqr5, Jakmip3, Ipo8, Ube2o, Ephx1, Slc16a10,
Tph1, Rnf19a, Npepps, Spint1, Pex6, Pierce2, Rnf183, Cemip, Cenatac, Echdc3, Apod, Dbndd1, Oxsr1, Vangl1, Zkscan7, St3gal2, Crabp2, Nherf1, Fads3, Myo18a, Pfkfb3, Sh2d4a, Alpk1, Tro, Glis3,
Aggf1, Pfkp, Mllt3, Tmem59l, Plekha6, Slc5a7, Sytl4, Slc45a2, Park7, Sh3tc2, Serinc3, Sike1, Psd3, Neu3, Zbtb14, Ehd4, Acox1, Retreg1, Veph1, Cdip1, Tbc1d30, Xpc, Morn4, Nabp1, Rab17,
Pcmtd2, Fignl2, Tbc1d19, Osbpl3, Prob1, Plppr3, Ampd3, Abcc1, Aldoa, RNF113A, Zc3h6, Gatd3a, Zfp422, Wnt7b, Clcn5, Gpat3, Tarbp1, Nwd2, Sqor, Unc119b, Atg9a, Porcn, Alg9, Ypel1, Ptges,
Tfpi, Gys1, Steap2, Foxo3, Slc27a3, Ildr2, Mocos, Apba3, Jmjd8, Cfi, Map3k9, Cyfip2, Gdf15, Wdr19, Sec23b, Phyhipl, Tmem43, Tm7sf2, Nr3c2, Hfe, Panx1, Aldh4a1, Gpr35, Mpp2, Kcne4,
Zbtb43, Tnfsf18, Tmem176b, Abcc4, Prorp, Jak3, Atp7b, Entpd5, Sel1l3, Hdac11, Dusp16, Plod2, Ppox, Clu, Pnpla6, Maff, Chchd10, Adgrg1, Cfap68, Akr7a5, Sun1, Wdr45, Trabd2b, Epb41l5, Lrrn4cl,
Sorbs2, Cox4i2, Dusp1, Nupr1, Klhdc1, Trim16, Dspp, Lepr, Septin4, Gstk1, Miga1, Atp9a, Cldn12, Acy3, Ehd3, Gsr, As3mt, Prdx5, Gpc6, Zfp185, Kif9, Ankzf1, Ube4a, Bhlhe40, Spef1,
Tbl2, Psmf1, Ripor2, Cyp24a1, Il25, Cystm1, Agpat3, Ptch1, Ppp2r5b, Cry2, Inafm2, Gpm6a, Cilk1, Klhl14, Fgf1, Mblac2, Ist1, Spire2, Efs, Kat6b, Scin, Wdr73, Fam114a2, Rassf7, Csad,
Clcf1, Thsd7a, Dll4, Dnajc22, Tcea3, Ttc38, Plekhb2, Map3k11, Repin1, Dipk2a, Masp1, Pdk1, Smox, Nsmaf, Akr1e1, Tepsin, Fgf18, Wdr26, Spaca7, D2hgdh, Cfap69, Nqo1, Fst, Usp11, Llgl2,
Stc1, Ca11, Ccdc186, Oscp1, Aqp1, Megf9, Ostf1, Nek1, Rnf122, Chmp4c, Rasl11b, Cldn4, Mrs2, Serp2, Gdnf, Fbxl20, Epm2a, Hr, Bloc1s5, Itgb6, Samd9l, Itgb8, Rundc3b, Cdsn, Mgarp,
Sdc4, Pcgf5, Pitpnm3, Tdrd9, Ca2, Rora, Efemp1, Fas, Tbl1xr1, Vma22, Tafa2, Atat1, Akap9, Gprc5c, Asrgl1, Plekhm3, Rarres2, Grhpr, Aldoc, Ca9, Tmem260, Fbln5, Cyb5a, Zscan29, Gpr137,
Ccp110, Jade2, Arhgap27, Pierce1, Adm2, Gmds, Cish, Cpne8, Fhod3, Chrdl1, Gjb5, Ldhb, Atp6v0e2, Dixdc1, Krt8, Mtmr10, Adamts16, Snapc1, Kcnab2, Adgra1, Ddit4l, Scyl2, Unc13a, Errfi1, Pou6f1,
Mapk4, Smpdl3b, Synrg, Zfp608, Dmxl2, Map3k21, Cbs, Tmem74b, Nfs1, Krt18, Wnk3, Nit1, Tmem53, Arhgef10l, Rnf135, Zbtb38, Kdm4b, Wdpcp, Khnyn, Mbp, Ccdc149, Fhad1, Rhobtb1, Aaas, Alas1,
Mxi1, Rnf217, Zgpat, Zfand5, Krt19, Tctn3, Gclm, Suox, Reep1, Fhip1b, FTL, Hes6, Nedd4l, Nrcam, Stk35, Ano1, Nudt12, Ankrd33b, Hdac6, Phkb, Dcun1d4, Slc25a36, Bpgm, Erc2, Dennd11,
Bsdc1, Pdp1, Ankrd42, Pigg, Ctsf, Lats2, Abat, Strip1, Cldn2, Lmo1, Bin1, Lpin1, Ric3, Card10, Mdm2, Stxbp6, Mab21l3, Il18, Slc22a23, Capn5, Tob1, Rragb, Ptx3, Ripk4, Aox1,
Rab39a, Ppip5k1, Moxd1, Aldh2, Catip, Nckap1, Cfap410, Lrp8, Slc25a34, Spidr, Bbx, Haghl, Zkscan1, Gstt1, P4ha2, Erbb4, Pdxp, Trim11, Zc2hc1c, Cdk18, Pctp, Tmem106c, Add3, Marchf2, Ppme1,
Mtmr1, Sap30, Hkdc1, Prodh, Ctxnd1, Ncald, Fbxl5, Dazap2, Naa80, Gpalpp1, Fuca1, Aasdh, Zfp445, Ift140, Cfap54, Vwa1, Hsd17b2, Cpd, Pgrmc1, Map3k15, Stc2, Dhx57, Ston2, Lipe, Neurl1a,
Lonrf3, Shtn1, Tfrc, Cfap97, Fam161b, Tnfaip3, Vasn, Gramd1c, Tbcel, Mims1, Matcap2, Slc25a11, Unc93b1, Nrp1, Map3k4, Hk2, Kcnma1, Slc16a12, Flywch2, Parp16, Me3, B9d1, Aplp1, Gcnt1, Slc34a2,
Bphl, Hsdl2, Amotl2, Acad11, Snx29, Tns3, Col4a4, Rbbp9, Ccdc136, Adgrd1, Mrtfa, Gpx3, Hoxb3, Rhbdd2, Tnfsf15, Arrb1, Agl, Rap1gap, Fzr1, Tshz1, Gpr50, Bicc1, Trp53inp1, Ddit4, Smad3,
Pigq, Cox6b2, Plcxd3, Wdr25, Sgcd, Cog6, Kank3, Slc37a4, Ascc2, Tmem231, Ldha, Ccdc148, Lrrc75b, Adck1, Rasl11a, Tbc1d24, Vps13b, Ppp1r3c, Il7, Sft2d2, Nipal3, Rnf181, Bicd1, Sbsn, Pnrc1,
Vgll4, Serpine2, Tfcp2l1, Cep97, Ch25h, Pdk3, Fam53b, Wwox, Evpl, Pgk1, Cds2, Cyp2u1, Ift172, Hoxb6, Arhgdig, Cyld, Zfp106, Tbc1d9, Diablo, Lurap1, Bcas3, Cdc42bpg, Pik3cb, Mif, ZNF292,
Tmem102, Nrg1, Lrp2, Prr13, Lama3, Abhd11, Nuak2, Cdcp1, Hyal1, Arhgap29, Usp53, Perp, Inka2, Grhl3, Alox5, Fam117b, Lsr, Map4k3, Ssh3, Ivns1abp, Lonp1, Ccndbp1, Slc19a2, Fan1, Bcl2l11,
Ikbkb, Naa40, Ankrd24, Maco1, Sema4g, Adgrg6, Trim7, Vopp1, Cped1, Ptpn4, Armh4, Gna13, G6pc3, Ifitm10, Tk2, Pgf, Cntf, Txnip, Kif21a, Tdrp, Chdh, Dbp, Mmaa, Dpcd, Epb41,
Cmpk2, Cbx7, Sdsl, Gprasp1, Arhgef16, Tmem115, Nipsnap1, Poli, Rnf130, Ppp1r26, Pgm1, Exoc7, Slc35g1, Hagh, Atg9b, Ezh1, Fuca2, Zc2hc1a, Cyb561, Mocs1, Bmp6, Tmem51, Ggt1, Dgka, Bckdha,
B4galt4, Klf11, Als2cl, pc, Arhgef28, Pgpep1l, Ankrd37, Cfap96, Il33, Strbp, F2rl1, Osmr, Upk1b, Rtf2, Frmd6, Dnajb2, Prnp, Sema4f, Proser2, Trim68, Plod1, Gss, Pik3ip1, Cys1, ISOC2,
Zfp37, Serpina10, Myc, Atp11a, Cfap36, Tbc1d32, Ddo, Ldlrap1, Brat1, Cldn7, Ccng2, Ppm1h, Ercc5, Il17rd, Cryz, Bnip3l, Eva1a, Sack1h, Mmp9, Hk1, Acer2, Galk1, Slc4a11, Hnmt, Borcs5,
ZNF23, Bsg, Galnt3, Col18a1, Cfap20dc, Dhrs1, Pls1, Syt17, Rb1, Golga4, Slc23a2, Cdkl5, Keap1, Osgepl1, Cyp26b1, Bdnf, Tmem170b, Ndrg2, Fam120b, Tmem100, Myo6, Efna1, Srms, Slc22a17, Synm,
Lad1, Plekha2, Bag2, Tmbim4, Ugdh, Ccdc80, Alg11, Gmpr, Coxfa4l2, Pgcka1, Aldh3b1, Ppp4r4, Marchf9, Cda, Pdpr, Irgq, Prkcz, Cd55, D5Ertd579e, Tef, Slc16a11, Tchh, Fem1c, Timp3, Slc7a3,
Pla2g12a, Lama1, Cldn6, Slc2a3, Slc44a3, Dclk3, Rcan2, Asb5, Apln, Net1, Tinagl1, Cpox, Zfyve1, Mapk13, Or52w1, Bscl2, Ring1, Spns2, Tmem141, Ldhd, Med19, Mtnr1b, Plcxd2, Ccn3, Insig2,
Adamts5, Adamts1, Smtnl2, Rapgef3, Pdlim4, Pklr, Plin2, Ndufv3, Gtf3c1, Dcaf11, Sh3yl1, Clec16a, Rsbn1, Itpr1, Me1, Triobp, Kif12, Lox, Dleu7, Slc39a6, Plekhh1, Map2k1, Xylt2, Spp1, Phka1, Acp6,
Ciart, Tkt, Mkrn1, Magi3, Pxdc1, Zkscan4, Rcor2, Angptl4, Mapt, Mindy2, Tsc22d1, Hilpda, Slc25a1, Ccdc28a, Rem2, F11r, Fstl3, Hoxb9, Tfec, Bnip3, Kdm2a, Kdm3a, Tmx2, Terf2ip, Sh3tc1, Dnaaf19,
Kcnb1, Fermt1, Mfap3l, Ccn5, Ddah1, Col4a3, Esd, Casq1, Lyplal1, Tmem63b, Ms4a10, Acss3, Akap12, Arhgef9, Tmem135, Gxylt2, Rgs11, Cgref1, Clcn3, Ikzf2, Cdkl3, Mfsd6, Jund, Lamb3, Enpp5,
Chd6, Htatip2, Entrep2, Ptchd4, Tbc1d2, Tpi1, Gapdh, Comt, Creld1, Spns3, Trim2, Klhl41, Ifit2, St14, Frem3, Slc22a4, Crebl2, Prxl2a, Uck1, Dtna, Pygl, Plcxd1, Irf6, Cxxc5, Igsf5,
G6pdx, Pla1a

Down-regulated or lower (1685):
Kif18b, Adsl, Fkbp1a, Adcy1, Snx5, Ola1, Phlpp1, Mdfic, Cd109, Cd84, Inpp5d, Myo1f, S1pr2, Agps, Neurl1b, Slc4a7, Lin54, Nmt1, Nek2, Pear1, Rad54l, WASHC2C, Pcdh10, Caprin1, Smim30,
Zzef1, Prc1, Foxs1, Tll1, Knl1, Epn2, Ank2, Cdc25c, Tacc3, Ptges3, Hexb, Flnb, Ly9, Dnttip2, Ltbp4, Rps6ka2, Rsl24d1, Stt3a, Myo1b, Fam131b, Ap1s2, Hmga1, Yars1, Ecscr, Rac1,
Gemin5, Rad51ap1, Stim2, Gng12, Tuba1a, Lgr6, Gpnmb, Srsf1, Pdgfrb, Shcbp1, Ascc3, Rcc1, Gsto1, P2rx7, MMP23B, Ppfibp2, Rps6, Dock11, Ccn4, Fermt2, Il1rl1, B2m, C5ar1, Marchf1, Tmeff1,
Gbx2, Mcm3, Aunip, Pa2g4, Tubb2a, Rpl17, Cotl1, Cavin3, Tgm2, Dstn, Qsox1, Traip, Tcp1, Adra2a, Fstl1, Egr4, Cacna1c, Rap1b, Igf2r, Elovl1, Bmpr1b, Htr2a, Rexo2, Pgr, Adam19,
Sfr1, Fdft1, Snrpd2, Copg1, Fli1, Megf10, Kctd12, Il1rl2, Mprip, Kmt5a, Pabpc4, Gnl3, Mecom, Atp5f1c, Chek1, Nup85, Pclaf, Clspn, Cbx5, Nusap1, Kctd10, Klhl23, Nox4, Acaa2, Pmf1,
Nup93, Ercc6l, Slbp, Snd1, Tmem123, Cdk16, Actg2, Hmga2, Senp5, Hspa4, EIF2S3, Bcat1, Pla2g4a, Rheb, Tifab, Kif22, Adgre1, Grhl3, Cdca3, Rpl13, Unc5b, Nucks1, Pcmt1, Pim1, Lipg,
Uggt1, Eif4g1, Irag1, Tspan7, Smurf1, Manf, Nckap1, Slc3a2, Fat3, Kif15, Gba1, Rpl6, Rps9, Tmtc4, Pif1, Adgra2, Eif3a, Foxc2, Ranbp1, Ncapg2, Hsp90b1, Ust, Lnpk, Paqr8, Ddx54,
Rrp9, Nnmt, Slc29a1, Chsy1, Ly75, Cerk, Avpr1a, Rpl23, Lamtor3, Ddx39a, Flna, Pknox2, Nkain1, Stub1, Fkbp5, Nop2, Oip5, Tbx18, Sdc2, Akt1, Igf1, Tmem126a, Copa, Spsb2, Arhgap22,
Gpc1, Sdc3, Bysl, Pole, Gpsm2, Npr3, Rpl7a, Denr, Rigi, Lrrc4c, Lig1, Orc1, Cacybp, Elovl6, Eea1, Nasp, Entpd1, Tmem196, Trh, Calr, Dlst, Map4k4, Pdss1, Slc26a2, C1qa,
Eef1d, Tgfbr1, Esm1, Dsn1, Rpl38, Lrrc25, Camk2d, Mfsd1, Ctsk, Tfdp1, Tpx2, Clec7a, Pbk, Itga9, Lin9, Hcn1, Scyl1, Siral2, Ipo7, Selenoh, Nubp1, Kif20b, Itprip, Grem1, Igfbp4,
Cybb, Tnfrsf1b, C3ar1, Cyp51, Rbms3, Trim28, Txndc5, Naca, Sfrp1, Gcat, Rps2, Edil3, Rpl29, Rps13, Spc25, Sdcbp, Cldnd2, Apoe, Rangrf, Spc24, Noct, Itsn1, Rpl23a, Tent2, Poglut2,
Adgra3, Rcn1, Kif23, Col1a2, Farsb, Rpl14, Capg, Racgap1, Eef1a1, Kcnb2, Ybx1, Hdgfl3, Capza1, Brd7, Kif11, Banf1, Serpinh1, Fscn1, H1f1, Actn4, Galnt18, Col5a3, Pdgfra, Haus6, Fam171b,
Socs2, Lpl, Cyb5r1, Mertk, Rhobtb3, Usp16, Tlr4, Tm4sf1, Ap3d1, Cd36, Kif14, Pbdc1, Nppb, Prim1, Foxn2, Sec61a1, Ddx1, Pdha1, Thy1, Gpr161, Rpl36a, Ckap2l, Map3k3, Arpc4, Serinc5,
Serpinb2, Ect2, Gna12, Ccdc124, Adgrf5, E2f8, Slc11a1, Top2a, Fanci, Memo1, Pcbp4, Krt13, Atp6v0d2, Ipo5, Neurl3, Lpar4, Olfml2b, Polq, Nptn, Eif3d, Slc6a8, Pgm5, Acta2, Slc66a2, Fmr1,
Emcn, Cyth3, Csrp2, Pls3, Snx8, Cenpn, Fbxo32, Cdh10, Cacna2d1, Ccnh, Sash3, Nol10, Plxna4, Polr1c, Trmt10a, Slc40a1, Ogn, Rpl4, Golt1b, Man2a1, Ikbip, Esyt1, Erp29, Fbxo5, Tlr8,
Plp2, Rgs16, Lmod1, Ncapg, Cks1b, Arhgap11a, Slc8a1, Ttk, Dpysl3, Smc3, Larp4b, Mast2, Slc31a1, Fgb, Htr2b, Rtl1, Polr3d, Rps24, Rad54b, Eloc, Tatdn2, Vav1, Fhl1, Paqr4, Rabep1,
Itga6, Ednra, Prelid3b, Gabra4, Smoc2, Nab1, Bid, Arf1, Rrm2, Anapc5, Laptm5, Mylk2, Cnih1, P2rx4, Lgals3, Cd68, Atp2b1, Rgs10, Tbc1d2b, Ppp1ca, Serbp1, Arhgef25, Timeless, Rsl1d1, Bub1,
Abce1, Tbx15, Gpbar1, Cyp7b1, Stat3, Fnip2, Hey1, Pih1d1, Ulbp1, Rcn3, Camkk2, Ccdc102a, Snrpb, Metrnl, Nup37, Fubp1, Rpl7, Aatf, Loxl1, Nefl, Smc2, Hnrnpdl, Gnptab, Rpl8, Nfyc,
Picalm, Uba1, Uba2, Clta, Limd2, Akap5, Calu, Mmp2, Tnnt2, Cct6a, Idh3b, Cpxm1, Cap1, Cmklr1, Rrm1, Cdc20, Timm44, Ddx3x, Dek, Rgs3, Ptgs2, Maged1, Itgb2, Specc1, Abl2, Plau,
Kcnk12, Fyn, Tgfb1i1, Snu13, Alkal1, Ube2l3, Pdap1, Abcb1b, Hspd1, Degs1, Nckap1l, Pbx3, Rpl10a, Pawr, Isca1, Vim, Ptprn, Fat4, Tmcc3, Mcm2, Slc37a2, Ckap4, Fez2, Fam3c, Bzw1,
Mettl1, Ddx21, Septin2, Prr11, Slamf9, Mpdz, Aspn, Mmp17, Dtx4, Kdelr3, Atp5f1b, Tmem86a, Rgs1, Dbf4, Idi1, Tnfsf11, Pomgnt1, Nsa2, Yeats4, Oaf, Mgll, Ssr1, Hdlbp, Rps4x, Mis18bp1,
Dip2c, Tubb4a, Rmi2, Cd200, Aspm, Rnf19b, Tcea1, Itga2, Rhoj, Asah1, Sparc, Dlgap5, Reps1, Pde1a, Syk, P3h4, Axl, Cd53, Eva1b, Dnajb4, Tgfbr3, Lsm7, Wdhd1, Acot7, Thbs3,
Tnfaip2, Ccdc6, Nop56, Pf4, Ncapd2, Rad18, Chaf1a, Pcsk5, Plcb2, Slc25a5, Tle4, B4galt1, Slc7a5, Ak2, Rps11, Kif18a, Gng2, Eif4e2, Bgn, Fam53a, Cxcr4, Ipo9, Golim4, Bzw2, Stambpl1,
Crcp, Eogt, Reep5, Tfap4, Rnase4, Gars1, Epha3, S1pr1, Nono, Cald1, Ctdp1, Myh11, SGO2, Myadm, Wdfy1, Lgals1, H3c1, Slc38a4, H2ac20, Tra2b, Sars2, Nipal4, Hexa, Lcp2, Dse,
Gorasp2, Ms4a7, Adam8, Fhl2, Nrp2, Sphk1, Cenpa, Pcdhgc5, Hcls1, Kdelr2, Bambi, Chtf18, Cnn1, Anln, Endod1, Atic, Msmo1, Psmb8, Epha4, Fez1, Actb, Rars1, Rps15, Tinagl1, Adk,
Ifi35, Ccne1, Nat10, Tubb6, Nit2, Haus4, Tdg, Brinp1, Dsel, Tmsb4x, Usp48, Inhba, Skil, Nipal1, Snx7, Macir, Vkorc1l1, Fgfr2, Slc39a14, Rpl26, C1qtnf12, Ier2, Mybbp1a, Prr5, Parp8,
Parpbp, Tars1, Tln1, Myo1c, Cfl1, Nras, Parp14, Atp1b3, Sting1, Nars1, Itih2, Meaf6, Chsy3, Csgalnact1, Cd276, Ednrb, Suv39h1, Ate1, Uqcrc1, Smc4, Dscc1, Birc5, Snx30, Dhx15, Lrch2,
Rad21, Mthfd2, Ifi30, Eml1, Cdc42ep3, Galnt6, Cdr2, Cyth4, Atp2a2, Dkk2, Pxdn, Ubl4a, Sec24d, Uhrf1, Parp3, Ankfy1, Smim36, Ndc80, Crip1, Eif4b, Lsm4, Mid1ip1, Wdr1, Dtymk, Ahnak,
Dact3, Abtb2, Bcl11b, Tcirg1, B4galt7, Nck2, Washc5, Slc7a2, Gfod1, Ccl2, Tgfb2, Map3k20, Gmppb, Pcdh9, Rlim, Msrb3, Psip1, Ctbp1, Ldb3, Lima1, Sar1a, Ncf2, Rbbp7, Trpt1, Nav3,
Fdps, Gpx8, Mcu, Tyrobp, Tuba1c, Etv4, Plk4, Ndufs2, Septin7, Ddx46, Incenp, Nceh1, Shmt2, Cdk1, Mob1a, Atg7, Ppia, Ass1, Slc43a1, Mrpl13, Slc6a17, Tagln, Fignl1, Ehd2, Spdl1,
Abcg1, Fundc2, Impdh2, Kpna2, Rpa2, Rnpep, Csrp1, Nans, Ddx17, Rpl27a, Myh9, Cdc26, Hvcn1, Cip2a, Vegfc, Pik3ap1, Gucy1b1, ZNF280B, Tmem121, Gng10, Smim15, Nt5dc3, Rpa1, Bnip2, Shc1,
Fam149a, Nfkb1, Il1rap, Oxct1, Dvl2, Rpl21, Rpl3, Anxa1, Wdr43, Lrch3, Rasa2, Ssr2, Aprt, Myl6, Heatr5a, Lrrfip1, Zbtb46, Lman1, Ddb1, Tspan2, Tbxas1, Rrp12, Pou6f1, Chchd3, Il1rn,
Nbas, Cs, Slc16a4, Tmem47, Prmt3, Col11a1, Pitpna, Atp13a3, Mrpl52, Pdlim2, Adgrl3, Mcm4, Slc44a5, Armcx2, Trip13, Nde1, Rps8, Lrrc8c, Dnajc1, Srrt, Cdca4, Tcf19, Aurka, Ybx3, Plaur,
Iqgap3, Cdc45, Adamts6, Rspo2, Tnni3k, Chaf1b, Khdrbs3, Btf3, Dnmt1, Relb, Bak1, Tug1, Cse1l, Mcmbp, Aldh1a3, Exo1, Cpe, Naa25, C1qb, Rpl41, Rplp1, Dohh, Pitrm1, Asns, Grem2,
Phactr1, Emp3, Uba3, Ndc1, Rps3a1, Spag7, Anxa6, Sec16b, Chst2, Hycc1, Dkc1, Syncrip, Asf1b, Rpsa, Poglut3, Cox18, Cenpp, Idh2, Ccnyl1, Ano4, Cdc25b, Rab3gap2, Zwilch, Adamtsl3, Cox7a2l,
Rasa1, Fcer1g, Brip1, Cntrl, Vcan, Inhbb, Gns, Stmn4, Gpr176, H2ax, Glipr1, Larp7, Ltbp1, Ttc39b, Mical1, Armcx4, Antxr1, Fam111a, Myl9, Arhgap19, Plek, Obi1, Snrpg, Fap, Csf2rb,
Stab1, Pnn, Tyro3, Actr3, Spi1, Myh10, Serpinf1, Rps20, Atp8b2, Nexn, Synpr, Relt, Nqo2, Mycl, Pdia5, Dmd, Rbm19, Soat1, Dtl, Slc25a37, Sdad1, Ssx2ip, Coxfa4, Actr2, Fndc3a,
Neo1, Abhd12, Scarb2, Myom2, Wdr75, Aars1, Sh3bp5, Cfp, Lmcd1, Prim2, Topbp1, Eef2, Arl1, Ecrg4, Bltp3b, Kif26b, Scamp4, Dnaaf9, Tamalin, Crybg3, Sec61a2, Pdxdc1, Wsb2, Bok, Gda,
Adamts14, Irf9, Irf1, Arsj, Neto2, Cct5, Gart, Epb41l2, Utp14a, Ankrd50, C1qc, Ptafr, Depdc1a, Slc4a2, Apobec1, Unc5c, Eef1b2, Eif2s2, Scpep1, Egfr, Fam114a1, Colgalt1, Tmed2, Trak2, Vps26a,
Ube2v2, Rpl19, Rbp1, Sec13, Mcm10, Tbrg1, Pcolce2, Heatr3, Slc5a3, Spag5, Rpl32, Wee1, Tspan4, Trpc6, Gabrb3, Ywhah, Dusp9, Trnp1, Calcrl, Epb41l3, Jade1, Rin2, Prkar2a, Slc2a10, Pcdh7,
Sertad4, Mydgf, Cdca5, Ccnb1, Arcn1, Aurkb, Snx9, Atp6v1b2, Nudt4, Kalrn, Fibin, Cdc42ep4, Cdca2, H2az1, Kars1, KIF4A, Msr1, Igf2bp3, Lgals3bp, Tmem39a, Mcrs1, Hgf, Tacc1, Mrc1, Atad2,
Abca1, Eri1, Cdo1, Tpm3, Npm1, Adam12, Ahctf1, Lgalsl, Ptms, Ppp1r12a, Rftn2, Zdhhc20, Slc35e1, Selenop, Dcbld2, Phgdh, Cenpe, Mcf2l, Cd38, Srd5a2, Pappa, Mical2, Smg5, Letmd1, Ca13,
Fkbp14, Capn6, Itga5, Skp2, Knstrn, Sptan1, B3gnt5, C1qtnf6, Tfpi2, Arl8b, Cenpm, Haus7, Stmn1, Renbp, Diaph3, Ubqln1, Fam168b, Snx12, Srfbp1, Sh3kbp1, Mlkl, Wwtr1, Mettl13, Plpp1, Tmem200a,
Hmgb2, Atp5pb, Plk1, Sec23a, Rhoa, Cadps2, Trpa1, Tmem65, Lmo4, Arpc1b, Fxyd5, Dpp7, Sh3glb1, Zfp207, Rps29, Cenpi, Rtel1, Eif4a3, Id4, Kif2c, Taf1d, Ccnf, Arhgdib, Vash2, Nsd2,
Asb2, Glipr2, Pi15, Sec22b, Cxcl16, Ints8, Stbd1, Blm, Fam78b, Vamp3, Lrr1, Jph1, Pum3, Naa50, Zcchc24, Amot, Loxl4, Col8a1, Gypc, Fkbp10, Abracl, Trappc6b, Lrrc7, Hmgcs1, Tent4a,
Rpl18a, Gatad1, Ttc9, Sh3gl1, Man2a2, Mrps18b, Rpl37a, Esyt2, Gcsh, Rspo3, Prkcb, Cenpf, Cd80, Map2, Mbnl3, Mtmr4, Cdk2, Cinp, Raly, Ube2f, Csde1, Cdc25a, Fbln1, Has2, Garre1,
Capn2, Id1, Sgo1, Cdc7, Ctsc, Aven, Gucy1a1, Tmem97, Ror2, Nsl1, Inpp5a, Cavin2, Smoc1, Anapc15, Jdp2, Gja1, Themis2, Cd302, Sgce, Tceal8, Galnt4, Gspt1, Idh3a, Mthfd1, Cdr2l,
Psmd8, Mapk12, Ccna2, Fkbp11, Folh1, Rpl30, Espl1, Scrn1, Cep55, Vdac2, Nop53, Mmp8, Nbl1, Nmral1, Tmem70, Eme1, Wdr12, Mcm5, Mmp10, Slc20a1, Mcam, Ptar1, Trim47, Dram1, Cul5,
Vasp, Zdhhc2, Rai14, Elavl1, Cct7, Rpl15, Hspa12b, Mob3a, Alox5ap, Grk2, Rps28, Pimreg, Uap1l1, Mad2l1, Mafb, Mxra7, Rps23, Kif20a, Septin9, Cct4, Eif5a, Tm9sf3, Ubash3b, IFI27L2, Gtpbp4,
Utp20, Ptprc, Ppp2r5c, Rack1, Tardbp, Kctd15, Jpt2, Aacs, Amdhd2, Iqgap1, Ppic, Cast, Rgl1, Noc2l, Myo5a, Lrpprc, Sh3bgrl, Hmgb1, Pdia6, Arhgap1, Arhgap31, Grb10, Trpm7, Col15a1, Rbfox2,
Rdx, Rpl31, Phf19, Cd300a, Slc11a2, Selenof, Enpp1, Larp4, Bub1b, Dnajc13, Rfc5, Cbx3, Usp1, Utp18, B3glct, Hif1a, Rasa3, Cdk2ap1, Sh3pxd2a, Smc6, Abhd2, Ndufa10, Sh2b3, Adamts12, Plk3,
Lef1, Smco4, Ostn, Igfbp6, Slc25a30, Srm, Flt1, Hs2st1, Pdzrn3, Nt5dc2, Rell1, Gpd1l, Cd63, Cct2, Loxl3, Arf4, Lfng, Pcolce, Ska1, Tpm2, Cd9, H1f4, Nck1, Mybl2, Uvrag,
Cyfip1, Dis3, Grk6, Itpripl2, Cc2d1b, Mastl, Exosc1, Slc1a5, Eif3e, Htr1b, Pik3cd, P4ha3, Trem2, Cd93, Col4a1, Dnm2, P3h1, Lamp1, Siglec15, Sh3bgr, Sorcs2, Cdkn3, Gfpt2, Prag1, Stk17b,
Smurf2, Pip4k2a, Mmp14, Rps5, Des, Tpst1, Atp8b1, Pola2, Lsm2, Piezo2, Pcyt1a, Cks2, B4galt5, Ppp3cb, Cers1, Irak2, Rrp15, Olfml3, Tuba1b, Mfge8, Adamts4, Snrpa1, Socs5, Ska3, Timp2,
Gla, Slc18a1, Pold1, Orc6, Ap3s1, Pde3a, Ncs1, Filip1l, FCGR1A, Ctsb, Kctd3, Dpy19l1, Cdk14, Rac2, Sema3a, Dclk1, Lbr, Cspg4, Arhgap10, Ptbp1, Ints13, Mbnl1, Hbegf, Wdr77, Cdca7,
Marco, Kpnb1, Adamts2, Gnpda1, Dok1, Pola1, Fabp3, Fancb, Pdlim5, Tmem164, Foxm1, Myom1, Prkg2, Ccne2, Fastkd5, Nop58, Ube2c, Slit2, Haspin, Slc20a2, Itgax, Hhipl1, Septin6, Nup88, Ahsa1,
Ccr1, Actg1, Nln, Dock10, Psmc5, Prune2, Rpl18, Sytl5, Hacd1, Trpv2, Tyms, Galnt17, Anapc1, Tagln2, Sema4c, Dusp5, Mcm6, Pcyox1l, Tubb3, Epha7, Cap2, Nuak1, Hspe1, Kntc1, Cdk4,
Celf1, Ppa1, Lrig1, Nrep, Tanc1, Cpne3, Synj2, Larp1b, Mtrex, Ly86, Aif1, Tnfrsf11b, Glp1r, Exosc8, Fbxl22, Abca9, Itgam, Tlr7, Dio2, Tent5b, Flrt2, Casp8ap2, Rnps1, Rybp, Tgfb3,
Csf1r, Gpm6b, Erap1, Jph2, Rrp8, Lmnb1, Rps14, Mapk1, Gnb4, Irf5, Melk, Clmp, Epas1, Fjx1, H3c13, Arpc5, Hmgcr, Naa20, Fbln7, Cdca8, Cdh11, Chml, Fbn1, Mme, Mmp12, Eef1e1,
Col14a1, Has3, Rps18, Psat1, Eef1g, Cx3cl1, Ctss, Alyref, Rpl13a, Esco2, Psmb10, Matn2, Timp1, Lamtor1, Psmd1, Nedd4, Lyar, Arpc5l, Fanca, Ccnb2, Lsp1, Pycr1, Mmd, Nmd3, Tmem150a,
Irf2bp2, Calm2, Rps25, Ckap2, Col5a2, Pcdh18, Klf9, Ptgis, Pofut2, P2ry13, Timm13, Srpra, Selenom, B3galnt1, Qpct, Hic1, St6galnac4, Adamdec1, Taok3, Pdgfrl, Ldlr, Tent5a, Pgap1, Wars1, Lims1,
Stip1, Parp12, Amotl1, Atp6v0d1, Tpm1, Gprc5b, Cdc6, Rpl22l1, Cct8, Ttl, Ppp2r2d, Sae1, Hmgn2, Slc10a7, Atp6ap2, Cnn2, Ifrd1, Vcl, Angpt1, Lamc1, Zeb1, Fancd2, Hmmr, Hells, Thbs2,
Sync, Stac, Gas2l3, Sec31a, Srf, Cpsf2, Aebp1, Ssr3, Ank, Fam91a1, Morc4, Fes, Col6a1, Bst2, Dlg4, Ppp1r12b, Ammecr1, Ebna1bp2, Adam9, Elf2, Snx24, Fabp5, Snai2, Mgp, Wdr5b,
Thg1l, Gpr149, Tpm4, Nsg1, Pus7, Rab7b, Nr2f1, Nap1l1, Aig1, Snx2, Alx4, Cab39l, Rbms1, Ehbp1l1, Stx2, Spns1, Tenm3, Ankrd28, Sack1d, Dnai3, Twist2, H1f5, Btbd3, Ncaph, Gfra1,
Rpl24, Prkag2, Slc36a4, Adcy7, Bex3, Tomm20, Stard13, Tk1, Gtf2h1, Acot9, Lmna, Zmynd19, Lap3, Tbc1d1, Fmnl3, Egr2, Col6a3, Gjd3, Ilk, Cxcl12, Crispld2, Palmd, Ext1, Hnrnpa1, Ttyh2,
Exosc10, Arhgap30, Ung, Lsm11, Mylk, H2ac4, Ube2s, Rab15, Dctd, Acsbg1, Dut, Rps26, Tpbg, Rnf157, Man1c1, Nup205, Mki67, Samd5, Ereg, Lrrc59, fh, Faf1, Rnh1, Pfdn4, Havcr2,
Foxp1, Pld3, Nup107, Elovl4, Copb2, Heatr1, Nptx2, Fam237b, Nuf2, Tex10, Tcf7l2, Lrfn4, Gpr153, Ccdc12, Tmem183a, Septin5, Hk3, Fam20c, Enoph1, Col6a2, Nolc1, Rplp0, Prkd1, Mrto4, Irx1,
Trib2, Itgb1bp1, Set, Ruvbl1, Arl5a, Tmcc2, Olr1, Rsu1
